Gene set: CPC020 A549 6H-BRD-K46499837-10.0
Species: Homo sapiens
Database: Enrichr library LINCS L1000 Chem Pert
Set type: genes differentially expressed after treatment with a drug or compound
Resource: https://clue.io/

Up-regulated or higher (49):
- BMAL1 (basic helix-loop-helix ARNT like 1)
- NPY (neuropeptide Y)
- ATF2 (activating transcription factor 2)
- SOX11 (SRY-box transcription factor 11)
- ATP2B1 (ATPase plasma membrane Ca2+ transporting 1)
- LRFN4 (leucine rich repeat and fibronectin type III domain containing 4)
- FSTL3 (follistatin like 3)
- GADD45B (growth arrest and DNA damage inducible beta)
- LSM14A (LSM14A mRNA processing body assembly factor)
- LILRB3 (leukocyte immunoglobulin like receptor B3)
- TAF6 (TATA-box binding protein associated factor 6)
- PLS1 (plastin 1)
- NPAS2 (neuronal PAS domain protein 2)
- ETAA1 (ETAA1 activator of ATR kinase)
- IL22RA1 (interleukin 22 receptor subunit alpha 1)
- B9D2 (B9 domain containing 2)
- WSB2 (WD repeat and SOCS box containing 2)
- GRIK1 (glutamate ionotropic receptor kainate type subunit 1)
- PLPBP (pyridoxal phosphate binding protein)
- ADH5 (alcohol dehydrogenase 5 (class III), chi polypeptide)
- CCDC144A (coiled-coil domain containing 144A)
- HUS1 (HUS1 checkpoint clamp component)
- JUN (Jun proto-oncogene, AP-1 transcription factor subunit)
- NPEPL1 (aminopeptidase like 1)
- AURKA (aurora kinase A)
- PPIA (peptidylprolyl isomerase A)
- SMYD3 (SET and MYND domain containing 3)
- NPHP4 (nephrocystin 4)
- IL16 (interleukin 16)
- RPA1 (replication protein A1)
- PPFIBP2 (PPFIB scaffold protein 2)
- ST8SIA3 (ST8 alpha-N-acetyl-neuraminide alpha-2,8-sialyltransferase 3)
- CXCR4 (C-X-C motif chemokine receptor 4)
- SLC5A6 (solute carrier family 5 member 6)
- REEP4 (receptor accessory protein 4)
- BTF3P11 (basic transcription factor 3 pseudogene 11)
- RREB1 (ras responsive element binding protein 1)
- WNT7A (Wnt family member 7A)
- TRIM13 (tripartite motif containing 13)
- HNRNPA3 (heterogeneous nuclear ribonucleoprotein A3)
- PKLR (pyruvate kinase L/R)
- CCNE2 (cyclin E2)
- KCNA3 (potassium voltage-gated channel subfamily A member 3)
- ENTREP3 (endosomal transmembrane epsin interactor 3)
- SLC27A3 (solute carrier family 27 member 3)
- SMC3 (structural maintenance of chromosomes 3)
- HUNK (hormonally up-regulated Neu-associated kinase)
- ADCY1 (adenylate cyclase 1)
- OGT (O-linked N-acetylglucosamine (GlcNAc) transferase)

Down-regulated or lower (61):
- GAPVD1 (GTPase activating protein and VPS9 domains 1)
- GABRA4 (gamma-aminobutyric acid type A receptor subunit alpha4)
- OR10J1 (olfactory receptor family 10 subfamily J member 1)
- CD36 (CD36 molecule (CD36 blood group))
- CISD1 (CDGSH iron sulfur domain 1)
- SYK (spleen associated tyrosine kinase)
- CRY2 (cryptochrome circadian regulator 2)
- AKT1 (AKT serine/threonine kinase 1)
- ACSBG1 (acyl-CoA synthetase bubblegum family member 1)
- ELP4 (elongator acetyltransferase complex subunit 4)
- DDIT4 (DNA damage inducible transcript 4)
- ATP5F1D (ATP synthase F1 subunit delta)
- ABCA2 (ATP binding cassette subfamily A member 2)
- ASS1 (argininosuccinate synthase 1)
- CYP3A43 (cytochrome P450 family 3 subfamily A member 43)
- NR3C1 (nuclear receptor subfamily 3 group C member 1)
- ADAMTS7 (ADAM metallopeptidase with thrombospondin type 1 motif 7)
- CDKN1C (cyclin dependent kinase inhibitor 1C)
- FAM149B1 (family with sequence similarity 149 member B1)
- XBP1 (X-box binding protein 1)
- MVB12B (multivesicular body subunit 12B)
- FDFT1 (farnesyl-diphosphate farnesyltransferase 1)
- ECEL1 (endothelin converting enzyme like 1)
- HSPA9 (heat shock protein family A (Hsp70) member 9)
- HLA-DRA (major histocompatibility complex, class II, DR alpha)
- FRS2 (fibroblast growth factor receptor substrate 2)
- AKR1B1 (aldo-keto reductase family 1 member B)
- CDC14B (cell division cycle 14B)
- HCG4 (HLA complex group 4)
- CACNB2 (calcium voltage-gated channel auxiliary subunit beta 2)
- CUL5 (cullin 5)
- WASF3 (WASP family member 3)
- CLDN7 (claudin 7)
- CCL18 (C-C motif chemokine ligand 18)
- CEACAM5 (CEA cell adhesion molecule 5)
- CALU (calumenin)
- BICD2 (BICD cargo adaptor 2)
- AMIGO2 (adhesion molecule with Ig like domain 2)
- DKC1 (dyskerin pseudouridine synthase 1)
- COL10A1 (collagen type X alpha 1 chain)
- ASCC3 (activating signal cointegrator 1 complex subunit 3)
- RFX5 (regulatory factor X5)
- KAZN (kazrin, periplakin interacting protein)
- VIPAS39 (VPS33B interacting protein, apical-basolateral polarity regulator, spe-39 homolog)
- F7 (coagulation factor VII)
- ALX3 (ALX homeobox 3)
- PXN (paxillin)
- FPR2 (formyl peptide receptor 2)
- JPT2 (Jupiter microtubule associated homolog 2)
- CDK10 (cyclin dependent kinase 10)
- PRR5 (proline rich 5)
- GAPDH (glyceraldehyde-3-phosphate dehydrogenase)
- ARHGAP35 (Rho GTPase activating protein 35)
- C6orf62 (chromosome 6 open reading frame 62)
- SH3BP5 (SH3 domain binding protein 5)
- CDKN2D (cyclin dependent kinase inhibitor 2D)
- AQP1 (aquaporin 1 (Colton blood group))
- ABHD6 (abhydrolase domain containing 6, acylglycerol lipase)
- CARMIL1 (capping protein regulator and myosin 1 linker 1)
- CUL4B (cullin 4B)
- OPLAH (5-oxoprolinase, ATP-hydrolysing)
